# CPC006 SKMEL28 6H-importazole-60.0

Organism: Homo sapiens
Source: Enrichr library LINCS L1000 Chem Pert
Set type: genes differentially expressed after treatment with a drug or compound
Resource: https://clue.io/

Up-regulated or higher (122):
HNF4G CCDC59 EXT1 SLC22A1 TBC1D1 CCHCR1 ASIC2 UBE2C PLXDC1 CHKB CBFA2T2 ABCD3 RFX1 CCND1 CLIP1 COPZ2 SMYD3 ARSD IL13RA1 PITPNM1 HEMK1 RGS10 KIF18B EPHA3 NOTCH1
TOMM70 ABCA6 CCND2 CALHM2 ARHGAP33 BCLAF1 GTF2E2 MELK HOMER2 CLN8 CASP6 AGL DCAF6 AOC2 MNAT1 EHMT1 RAB11FIP2 ARHGAP12 GRWD1 KBTBD11 MLEC POP5 SLC3A2 ATP2B2 SLC30A10
PCLAF DICER1 PTPRF C11orf71 CCL25 LRPAP1 ATG9A HSP90B1 PRCP ITCH EN1 GOLGA2 FOXC2 ABCA5 ARHGAP35 PPIL2 FN1 EIF1AX BSPRY TRAM2 H2BC8 DPY19L2P2 CD44 CPNE6 UBQLN2
POLG2 BZW1 DECR2 C5 HSPH1 SLC38A7 SSTR3 ZNF586 ZNF148 CREBL2 HAVCR1 ODR4 TADA3 ATXN2L CPOX CYP51A1 LDAH ART3 CARMIL1 CBLL1 HYMAI BNIP3L UTP14A CTBP2 ATP2B3
CEP76 AURKA MFNG APEH NREP ARID1A SQLE DDX31 SRPK3 CREB3L1 SLC29A1 CORO1A AQP1 IGHM PLXNA1 CCL5 CPD HNRNPA3 ARL6IP1 KCNQ1 CHD8 NOS3

Down-regulated or lower (56):
- ELK1 (ETS transcription factor ELK1)
- DDX17 (DEAD-box helicase 17)
- PAPPA2 (pappalysin 2)
- CD69 (CD69 molecule)
- DHRS7 (dehydrogenase/reductase 7)
- RAB27A (RAB27A, member RAS oncogene family)
- CDH8 (cadherin 8)
- COMT (catechol-O-methyltransferase)
- GOLPH3 (golgi phosphoprotein 3)
- DNASE1L1 (deoxyribonuclease 1 like 1)
- IFNA2 (interferon alpha 2)
- RUVBL1 (RuvB like AAA ATPase 1)
- CACNB1 (calcium voltage-gated channel auxiliary subunit beta 1)
- CHPT1 (choline phosphotransferase 1)
- ADAM28 (ADAM metallopeptidase domain 28)
- CEACAM5 (CEA cell adhesion molecule 5)
- ACTR5 (actin related protein 5)
- NRIP3 (nuclear receptor interacting protein 3)
- GDPD5 (glycerophosphodiester phosphodiesterase domain containing 5)
- OGFOD2 (2-oxoglutarate and iron dependent oxygenase domain containing 2)
- ATXN7L1 (ataxin 7 like 1)
- KRT31 (keratin 31)
- BABAM2 (BRISC and BRCA1 A complex member 2)
- BCKDHB (branched chain keto acid dehydrogenase E1 subunit beta)
- FAM53B (family with sequence similarity 53 member B)
- EIF2B3 (eukaryotic translation initiation factor 2B subunit gamma)
- DYNC1LI2 (dynein cytoplasmic 1 light intermediate chain 2)
- AP2S1 (adaptor related protein complex 2 subunit sigma 1)
- ADCY2 (adenylate cyclase 2)
- GNA11 (G protein subunit alpha 11)
- PYCR1 (pyrroline-5-carboxylate reductase 1)
- CRB1 (crumbs cell polarity complex component 1)
- ASAP3 (ArfGAP with SH3 domain, ankyrin repeat and PH domain 3)
- ECE2 (endothelin converting enzyme 2)
- NGRN (neugrin, neurite outgrowth associated)
- CHMP3 (charged multivesicular body protein 3)
- BBS4 (Bardet-Biedl syndrome 4)
- CCR2 (C-C motif chemokine receptor 2)
- ATP6V0C (ATPase H+ transporting V0 subunit c)
- CD8B (CD8 subunit beta)
- GABRP (gamma-aminobutyric acid type A receptor subunit pi)
- AP3S2 (adaptor related protein complex 3 subunit sigma 2)
- ESRP2 (epithelial splicing regulatory protein 2)
- KLHL23 (kelch like family member 23)
- CNPPD1 (cyclin Pas1/PHO80 domain containing 1)
- ASXL2 (ASXL transcriptional regulator 2)
- CHRD (chordin)
- AKTIP (AKT interacting protein)
- LYRM9 (LYR motif containing 9)
- PRKAR1B (protein kinase cAMP-dependent type I regulatory subunit beta)
- DEFB1 (defensin beta 1)
- STAMBP (STAM binding protein)
- NRIP2 (nuclear receptor interacting protein 2)
- CNOT4 (CCR4-NOT transcription complex subunit 4)
- CD86 (CD86 molecule)
- GNAT1 (G protein subunit alpha transducin 1)
